# CPC019 HEPG2 6H-BRD-K58288048-10.0

Organism: Homo sapiens
Source: Enrichr library LINCS L1000 Chem Pert
Set type: genes differentially expressed after treatment with a drug or compound
Resource: https://clue.io/

Up-regulated or higher (80):
- ABCA5 (ATP binding cassette subfamily A member 5)
- ABCA6 (ATP binding cassette subfamily A member 6)
- ACAA2 (acetyl-CoA acyltransferase 2)
- ADGRG1 (adhesion G protein-coupled receptor G1)
- ADH5 (alcohol dehydrogenase 5 (class III), chi polypeptide)
- AKR1C1 (aldo-keto reductase family 1 member C1)
- ALG12 (ALG12 alpha-1,6-mannosyltransferase)
- AP3S2 (adaptor related protein complex 3 subunit sigma 2)
- APAF1 (apoptotic peptidase activating factor 1)
- ARID4B (AT-rich interaction domain 4B)
- ART3 (ADP-ribosyltransferase 3 (inactive))
- ATF7IP (activating transcription factor 7 interacting protein)
- ATP6V0A1 (ATPase H+ transporting V0 subunit a1)
- ATXN2L (ataxin 2 like)
- B4GALT7 (beta-1,4-galactosyltransferase 7)
- BABAM1 (BRISC and BRCA1 A complex member 1)
- C5 (complement C5)
- C6orf120 (chromosome 6 open reading frame 120)
- CA14 (carbonic anhydrase 14)
- CAPN9 (calpain 9)
- CBLL1 (Cbl proto-oncogene like 1)
- CDC14A (cell division cycle 14A)
- CEP72 (centrosomal protein 72)
- CHRNA2 (cholinergic receptor nicotinic alpha 2 subunit)
- CLN8 (CLN8 transmembrane ER and ERGIC protein)
- COCH (cochlin)
- COL19A1 (collagen type XIX alpha 1 chain)
- CTSE (cathepsin E)
- DEFB1 (defensin beta 1)
- DKFZP434A062 (uncharacterized LOC26102)
- DNAJC6 (DnaJ heat shock protein family (Hsp40) member C6)
- DPYD (dihydropyrimidine dehydrogenase)
- DTX2 (deltex E3 ubiquitin ligase 2)
- ERG28 (ergosterol biosynthesis 28 homolog)
- F3 (coagulation factor III, tissue factor)
- FN1 (fibronectin 1)
- FUBP1 (far upstream element binding protein 1)
- GCAT (glycine C-acetyltransferase)
- GJD2 (gap junction protein delta 2)
- GRN (granulin precursor)
- GULP1 (GULP PTB domain containing engulfment adaptor 1)
- HAVCR1 (hepatitis A virus cellular receptor 1)
- HEMK1 (HemK methyltransferase 1, mitochondrial release factors N(5)-glutamine)
- HESX1 (HESX homeobox 1)
- HSD17B11 (hydroxysteroid 17-beta dehydrogenase 11)
- HTR3A (5-hydroxytryptamine receptor 3A)
- IFNW1 (interferon omega 1)
- IGF1R (insulin like growth factor 1 receptor)
- IL12A (interleukin 12A)
- IMPDH1 (inosine monophosphate dehydrogenase 1)
- IPO9 (importin 9)
- ISYNA1 (inositol-3-phosphate synthase 1)
- ITSN2 (intersectin 2)
- JMJD7 (jumonji domain containing 7)
- KCNA2 (potassium voltage-gated channel subfamily A member 2)
- KIAA0319 (KIAA0319)
- KIF18B (kinesin family member 18B)
- KIR3DL1 (killer cell immunoglobulin like receptor, three Ig domains and long cytoplasmic tail 1)
- KLHL26 (kelch like family member 26)
- MAPKAPK2 (MAPK activated protein kinase 2)
- MSX1 (msh homeobox 1)
- NUDT21 (nudix hydrolase 21)
- NUP62 (nucleoporin 62)
- PDE4DIP (phosphodiesterase 4D interacting protein)
- PRB1 (proline rich protein BstNI subfamily 1)
- PRR14 (proline rich 14)
- PSG3 (pregnancy specific beta-1-glycoprotein 3)
- PTGDR (prostaglandin D2 receptor)
- REEP4 (receptor accessory protein 4)
- ST7 (suppression of tumorigenicity 7)
- TALDO1 (transaldolase 1)
- TANC2 (tetratricopeptide repeat, ankyrin repeat and coiled-coil containing 2)
- TAPBPL (TAP binding protein like)
- TGFB2 (transforming growth factor beta 2)
- TMEM132A (transmembrane protein 132A)
- ULK2 (unc-51 like autophagy activating kinase 2)
- USP19 (ubiquitin specific peptidase 19)
- YME1L1 (YME1 like 1 ATPase)
- ZNF512B (zinc finger protein 512B)
- ZWILCH (zwilch kinetochore protein)

Down-regulated or lower (20):
- GFAP (glial fibrillary acidic protein)
- ANXA11 (annexin A11)
- ECEL1 (endothelin converting enzyme like 1)
- BMP15 (bone morphogenetic protein 15)
- FNBP1 (formin binding protein 1)
- MAP2K2 (mitogen-activated protein kinase kinase 2)
- ARHGAP25 (Rho GTPase activating protein 25)
- CYLD (CYLD lysine 63 deubiquitinase)
- RFX5 (regulatory factor X5)
- CEP57 (centrosomal protein 57)
- CASP3 (caspase 3)
- CDK10 (cyclin dependent kinase 10)
- ATP2B2 (ATPase plasma membrane Ca2+ transporting 2)
- KLHL21 (kelch like family member 21)
- DR1 (down-regulator of transcription 1)
- OPLAH (5-oxoprolinase, ATP-hydrolysing)
- NCR3 (natural cytotoxicity triggering receptor 3)
- IGF2R (insulin like growth factor 2 receptor)
- TXNL4B (thioredoxin like 4B)
- MAP1A (microtubule associated protein 1A)
